# Down-regulated Genes In Cortex Of 6 Mon HD Q140 Mice Vs Q20 GSE78272

Organism: Mus musculus
Source: Enrichr library HDSigDB Mouse 2021
Set type: gene signatures collected for Huntington's disease research
Resource: https://www.hdinhd.org/

Genes (394):
Abat, Abcc12, Abhd3, Ablim3, Abtb2, Ache, Acly, Actn2, Acvr1c, Adam12, Adamts19, Adamts3, Adcy5, Adora2a, Adra2b, Adra2c, Ahcyl1, Akap9, Aldh5a1, Amigo2, Amotl1, Ankk1, Ankrd29, Ankrd6, Ankrd63,
Ano3, Ap1s2, Arel1, Arg2, Arpp19, Arpp21, Arrdc3, Asic1, Asic4, Aspa, Avp, B3galt5, B3gnt2, Bag5, Baiap2, Bcl11b, Bcr, Bend7, Bfsp2, C2cd2l, Cacna1h, Cacna2d2, Cacnb2, Cacng4, Camk2b,
Cartpt, Caskin2, Ccar1, Ccdc187, Cckar, Ccm2, Ccp110, Cd4, Cdr1, Cftr, Chat, Chga, Chn2, Chrm2, Chrna3, Chst11, Chst15, Ckb, Cldn11, Clec12a, Clic4, Clip4, Clmp, Clspn, Cnp,
Cnst, Col7a1, Cpne5, Crybg3, Cyld, Cyp2s1, Dach1, Dclk3, Desi1, Dlx5, Dlx6, Dock10, Dram2, Drd1, Drd2, Drd3, Efhd1, Efnb3, Elmo1, Elmod1, Elovl5, Endod1, Eno2, Enpp4, Entpd3,
Epyc, Erbb3, Erbin, Ermn, Etnppl, Fa2h, Fam171a1, Fam184a, Fam20c, Fgf11, Fgf3, Fndc9, Foxp2, Frmd7, Gabrg3, Gad1, Gad2, Gatm, Gbx1, Gbx2, Gdnf, Gdpd5, Gjc3, Gnal, Gnb5,
Gng7, Gpr149, Gpr153, Gpr6, Gpr83, Gpr88, Gprc5b, Gprin3, Grik2, Grm4, Hook3, Hpca, Htr1b, Htr1d, Htr4, Htr6, Htt, Id4, Ido1, Igfbpl1, Ikzf3, Il20ra, Il33, Impg1, Inf2,
Inpp5a, Inpp5f, Insyn2b, Isl1, Isoc1, Itgb1bp1, Itih3, Ivns1abp, Jsrp1, Kazn, Kcna1, Kcna5, Kcnab1, Kcnip1, Kcnip2, Kcnip4, Kcnj10, Kctd1, Kif13b, Kif17, Klhl1, Klhl13, Klhl2, Klhl29, Krit1,
Krt10, Lbhd2, Ldhb, Lgr5, Lhx5, Lhx8, Lingo3, Lonrf3, Lpar1, Lrrc1, Lrrc10b, Lrrk2, Lrrn2, Lrrtm3, Lrtm2, Lyst, Mal, Maml3, Map3k1, Marchf4, Mbp, Mctp1, Mdga1, Meis1, Meis2,
Mme, Mobp, Mterf2, Myrf, Nacc2, Ndrg2, Ndrg4, Nefh, Neto1, Nexn, Nfatc2, Nfyc, Ngef, Ngfr, Nkx2-1, Nlrp10, Nmbr, Nsg1, Nt5e, Ntn1, Ntrk1, Nts, Onecut2, Oprk1, Osbpl8,
Pacs2, Papln, Patj, Pbx3, Pcbp3, Pcp4, Pcp4l1, Pde10a, Pde1b, Pde1c, Pde7b, Pde8a, Pdlim2, Pdxk, Pdyn, Pdzd2, Peg10, Peg3, Peli2, Penk, Phactr1, Phex, Pik3c2b, Pip4k2a, Pkd2l1,
Pld5, Plekhd1, Plekhg4, Plk5, Plp1, Plppr1, Pls1, Pou3f4, Ppp1cc, Ppp1r1b, Ppp1r2, Ppp2r2a, Ppp2r5d, Ppp4r4, Pptc7, Prima1, Prkar2b, Prkch, Prr18, Ptch1, Ptma, Ptpn11, Ptpn5, Ptpn7, Pwwp2b,
Qdpr, Rap1gap, Rarb, Rasd2, Rasgrp2, Rasl10b, Rbmx, Rem2, Rerg, Ret, Rgs2, Rgs8, Rgs9, Rhbdl3, Ric8b, Rif1, Rragd, Rtl5, Rxrg, Ryr1, Ryr3, S100pbp, Sack1d, Sccpdh, Scg2,
Scgn, Scn4b, Scrt2, Sema5b, Serpina9, Sertad4, Sez6, Sfpq, Sh2d5, Sh3rf2, Shisa8, Shisa9, Shox2, Shroom2, Six3, Slain1, Slc10a4, Slc22a3, Slc25a5, Slc29a1, Slc32a1, Slc35d3, Slc38a10, Slc4a11, Slc5a7,
Slc6a11, Slc8a3, Slco5a1, Slitrk6, Slmap, Smarcd3, Smpd3, Sox1, Sp7, Sp8, Sp9, Spata13, Spock3, Srgap1, St8sia2, St8sia3, Stard10, Stc1, Stk26, Stk32a, Strip2, Strn, Sv2c, Syndig1l, Syt6,
Tac1, Tacr1, Tacr3, Tbc1d16, Tbc1d4, Tbc1d8, Tcf7, Tesc, Tgfa, Th, Them6, Tiam2, Tmem117, Tmem158, Tmem63a, Tmem91, Tmod1, Tmprss9, Top1, Tpbg, Traip, Trim59, Tshz1, Tspan2, Tspear,
Tunar, Txnrd1, Ubl3, Ufsp1, Unc13c, Unc5b, Unc79, Upb1, Vipr2, Wnk4, Wnt2, Wscd2, Ypel2, Zbtb20, Zdhhc14, Zfhx3, Zfhx4, Zic1, Zic3

Study: GSE78272
